Organism: Homo sapiens
Source: Enrichr library LINCS L1000 Chem Pert
Set type: genes differentially expressed after treatment with a drug or compound
Resource: https://clue.io/

Up-regulated or higher (94):
- AASS (aminoadipate-semialdehyde synthase)
- ABCA1 (ATP binding cassette subfamily A member 1)
- ADRA1A (adrenoceptor alpha 1A)
- AK2 (adenylate kinase 2)
- AKR1B1 (aldo-keto reductase family 1 member B)
- ALDOB (aldolase, fructose-bisphosphate B)
- AMT (aminomethyltransferase)
- AMZ2 (archaelysin family metallopeptidase 2)
- ANKRD12 (ankyrin repeat domain 12)
- ANXA2P1 (annexin A2 pseudogene 1)
- ANXA2P2 (annexin A2 pseudogene 2)
- AP1M2 (adaptor related protein complex 1 subunit mu 2)
- APBB2 (amyloid beta precursor protein binding family B member 2)
- APEH (acylaminoacyl-peptide hydrolase)
- ARF6 (ARF GTPase 6)
- ARFGEF2 (ARF guanine nucleotide exchange factor 2)
- ASRGL1 (asparaginase and isoaspartyl peptidase 1)
- ATP6V1E1 (ATPase H+ transporting V1 subunit E1)
- B3GALT1 (beta-1,3-galactosyltransferase 1)
- B3GALT2 (beta-1,3-galactosyltransferase 2)
- BAZ2A (bromodomain adjacent to zinc finger domain 2A)
- BBS4 (Bardet-Biedl syndrome 4)
- BHLHE40 (basic helix-loop-helix family member e40)
- BLCAP (BLCAP apoptosis inducing factor)
- BNC2 (basonuclin zinc finger protein 2)
- BRAP (BRCA1 associated protein)
- CAPZA2 (capping actin protein of muscle Z-line subunit alpha 2)
- CASKIN2 (CASK interacting protein 2)
- CCDC106 (coiled-coil domain containing 106)
- CCR9 (C-C motif chemokine receptor 9)
- CD47 (CD47 molecule)
- CD81 (CD81 molecule)
- CDC20 (cell division cycle 20)
- CDCA4 (cell division cycle associated 4)
- CDHR1 (cadherin related family member 1)
- CHD3 (chromodomain helicase DNA binding protein 3)
- CLDN7 (claudin 7)
- CLN3 (CLN3 lysosomal/endosomal transmembrane protein, battenin)
- CLN5 (CLN5 lysosomal BMP synthase)
- CLTB (clathrin light chain B)
- CMAS (cytidine monophosphate N-acetylneuraminic acid synthetase)
- DRD1 (dopamine receptor D1)
- DTL (denticleless E3 ubiquitin protein ligase adapter)
- EDEM3 (ER degradation enhancing alpha-mannosidase like protein 3)
- EIF3B (eukaryotic translation initiation factor 3 subunit B)
- ELK4 (ETS transcription factor ELK4)
- ELL (elongation factor for RNA polymerase II)
- EP300 (EP300 lysine acetyltransferase)
- ERGIC3 (ERGIC and golgi 3)
- ERLIN1 (ER lipid raft associated 1)
- ESR1 (estrogen receptor 1)
- ETV2 (ETS variant transcription factor 2)
- FDFT1 (farnesyl-diphosphate farnesyltransferase 1)
- GLI2 (GLI family zinc finger 2)
- HS2ST1 (heparan sulfate 2-O-sulfotransferase 1)
- IFT122 (intraflagellar transport 122)
- IL16 (interleukin 16)
- ITGA2 (integrin subunit alpha 2)
- KANSL1L (KAT8 regulatory NSL complex subunit 1 like)
- KCND3 (potassium voltage-gated channel subfamily D member 3)
- LIMCH1 (LIM and calponin homology domains 1)
- LMO4 (LIM domain only 4)
- LOC100170939
- LOX (lysyl oxidase)
- LOXL1 (lysyl oxidase like 1)
- MBNL2 (muscleblind like splicing regulator 2)
- METTL4 (methyltransferase 4, N6-adenosine)
- MISP (mitotic spindle positioning)
- NOC2L (NOC2 like nucleolar associated transcriptional repressor)
- NPR1 (natriuretic peptide receptor 1)
- NR0B1 (nuclear receptor subfamily 0 group B member 1)
- NR0B2 (nuclear receptor subfamily 0 group B member 2)
- NR3C1 (nuclear receptor subfamily 3 group C member 1)
- OR2W1 (olfactory receptor family 2 subfamily W member 1)
- PCCB (propionyl-CoA carboxylase subunit beta)
- PCK2 (phosphoenolpyruvate carboxykinase 2, mitochondrial)
- PKP3 (plakophilin 3)
- PMM2 (phosphomannomutase 2)
- PROS1 (protein S)
- PTK2B (protein tyrosine kinase 2 beta)
- RAC2 (Rac family small GTPase 2)
- RBMX (RNA binding motif protein X-linked)
- RETREG2 (reticulophagy regulator family member 2)
- RPAP1 (RNA polymerase II associated protein 1)
- SH3BP5 (SH3 domain binding protein 5)
- SPDL1 (spindle apparatus coiled-coil protein 1)
- SYNGR3 (synaptogyrin 3)
- TANK (TRAF family member associated NFKB activator)
- TMEM165 (transmembrane protein 165)
- TMEM258 (transmembrane protein 258)
- TP53 (tumor protein p53)
- TSPAN3 (tetraspanin 3)
- UBQLN2 (ubiquilin 2)
- USP14 (ubiquitin specific peptidase 14)

Down-regulated or lower (33):
- ADAM5 (ADAM metallopeptidase domain 5 (pseudogene))
- ADGRA2 (adhesion G protein-coupled receptor A2)
- ALDH6A1 (aldehyde dehydrogenase 6 family member A1)
- AMD1 (adenosylmethionine decarboxylase 1)
- ANXA3 (annexin A3)
- ASAP3 (ArfGAP with SH3 domain, ankyrin repeat and PH domain 3)
- ATP9A (ATPase phospholipid transporting 9A)
- BBS7 (Bardet-Biedl syndrome 7)
- BEX4 (brain expressed X-linked 4)
- CAPN9 (calpain 9)
- CCDC33 (coiled-coil domain containing 33)
- CD6 (CD6 molecule)
- CD80 (CD80 molecule)
- CHD7 (chromodomain helicase DNA binding protein 7)
- CNTNAP1 (contactin associated protein 1)
- COCH (cochlin)
- CYP2C9 (cytochrome P450 family 2 subfamily C member 9)
- DCAKD (dephospho-CoA kinase domain containing)
- DNAJA2 (DnaJ heat shock protein family (Hsp40) member A2)
- EED (embryonic ectoderm development)
- FBXW4P1 (F-box and WD repeat domain containing 4 pseudogene 1)
- FXYD3 (FXYD domain containing ion transport regulator 3)
- IL1R1 (interleukin 1 receptor type 1)
- ISL1 (ISL LIM homeobox 1)
- LAGE3 (L antigen family member 3)
- MLLT11 (MLLT11 transcription factor 7 cofactor)
- MYL9 (myosin light chain 9)
- NET1 (neuroepithelial cell transforming 1)
- S100A13 (S100 calcium binding protein A13)
- SATB1 (SATB homeobox 1)
- SKP1 (S-phase kinase associated protein 1)
- STAT5B (signal transducer and activator of transcription 5B)
- WIPF2 (WAS/WASL interacting protein family member 2)

Gene set: CPC015 MCF7 24H-flavokawain b-10.0
